Organism: Homo sapiens
Source: CM4AI KOLF21J CRISPRi Gene Perturbation Atlas, Harmonizome

Up-regulated genes (223):
AANAT, ACER2, ADAD2, ADAM2, ADAMTS15, ADGRE1, AGR3, AGXT2, AKNAD1, AKR1B10, ALDH3B1, ALLC, ALOX15, ANGPTL3, ANKEF1, ANKRD13D, ANKRD34A, ANXA13, APOH, APOL6, BAHCC1, BHLHA9, BMP2, BNIP5, C11orf16,
C1orf105, C1QA, C1QL3, C20orf204, C22orf31, C7, C8orf74, CALML6, CAPN9, CASQ2, CBX2, CCDC185, CCDC192, CCDC9B, CCER2, CCN5, CCNJ, CCNO, CD68, CD84, CDIN1, CFAP107, CFAP45, CHRM4, CHST5,
CIROZ, CLCNKA, CLEC14A, CLIC2, CLRN2, CNR2, COL15A1, COL19A1, COL22A1, CSNK1G2, CSPG4, CST5, CYP3A43, DDTL, DMBX1, DOK7, DSG1, DYNLRB1, DYTN, EBF2, EDN2, ELOVL3, ELP1, ERVFRD-1, EVI2B,
F7, FAM209A, FARSB, FGF9, FHIP2A, FMR1NB, FRYL, GAPVD1, GARIN1A, GATA2, GCM2, GCNT3, GDPGP1, GIPC1, GMNC, GOLGA3, GPR35, GPX3, GRAPL, GSPT1, HBG1, HERPUD2, HLX, HRC, ICAM5,
ID4, IDI2, IFITM10, IL1RN, ILDR2, IP6K3, ISL2, ITGBL1, KCNA2, KCNA7, KCND3, KISS1, KL, KLHL33, KLK3, KRT86, LAIR1, LCN12, LOC102723564, LRCOL1, LRIT2, LRRC20, LRRK2, LRRN4, LTB4R2,
MAP3K9, MBOAT4, MBTPS1, MEIOSIN, MEP1B, MROH8, MS4A18, MSANTD1, MYBPC1, MYOM3, NANOS2, NEIL3, NF2, NONO, NPB, NPFFR1, NUP210, OLFM4, OR5B2, OR8D4, OTOP3, OXCT1, PAG1, PAX8, PBOV1,
PCDHA2, PCDHAC2, PCK2, PF4V1, PHPT1, PIWIL1, PPP1R13L, PRR4, PRSS55, PTH2, PVRIG, RAB22A, RAB6C, RBP4, RGPD3, RGS20, RHOT1, RNGTT, RTP3, SALL1, SELP, SERPIND1, SH3TC1, SIRPB2, SLC16A8,
SLC18A1, SLC22A24, SLC8A1, SLC9A4, SMCO4, SMIM32, SMIM43, SP5, SPI1, SPINK1, SPINK4, SPMIP7, STYXL2, TAS2R13, TBL3, TCEA3, TCIM, TEX101, TEX35, TGM4, THOP1, TM4SF19, TMED3, TMEM132E, TMEM40,
TNFAIP2, TOX4, TP53AIP1, TPBGL, TRAF3IP3, TRIM15, TRIM17, TRPM1, TSGA13, TSHZ1, TSKS, TSR2, TTC16, TULP4, UBE2QL1, UBXN10, UPP2, USP27X, VEGFD, VSIR, WEE2, WNK4, ZNF879

Silenced gene: RIPPLY1
